Organism: Homo sapiens
Source: CM4AI KOLF21J CRISPRi Gene Perturbation Atlas, Harmonizome

Up-regulated genes (273):
ABCA9, ABCG5, ABHD17B, ACSS1, ACTR5, ACVRL1, ADAMTS9, ADAMTSL5, ADAP1, ADGRF5, ADGRG1, ADGRL4, AHNAK, AIFM3, ALLC, AMH, ANGPTL5, ANGPTL8, ANKRD20A1, ANXA1, ANXA2R, AP1M1, ARIH2, ARMC3, ARR3,
ASB12, ASCL5, ASPG, ATOH1, ATP10B, ATP13A1, BIN2, BRME1, BTK, C10orf67, C11orf91, C13orf46, C16orf78, C1orf202, C2CD2, C6orf118, C8orf74, CA10, CACNA1F, CALHM5, CCDC152, CCDC170, CD164L2, CD226, CD28,
CFAP276, CFAP99, CIDEA, CLEC4A, CNTN6, CPHXL2, CPPED1, CSPG4, CSRP2, CXCL16, CXCR5, CXCR6, DBNDD2, DHRS12, DLK1, DLX4, DMXL1, DNAAF2, DSG3, DYDC1, EBF2, ECRG4, EFCAB12, EFCAB9, EMP1,
ENDOU, ENOX1, ENPP6, EPB42, EPN1, EPRS1, ETV3L, FAM180B, FIMP1, FITM2, FZD1, GABRB1, GABRG1, GBA3, GGN, GH2, GIPC3, GIPR, GJD3, GLOD5, GLT1D1, GOLGA5, GOLGA7B, GOLGA8K, GPAT3,
GPR149, GPR35, GREM1, GREP1, GRM6, GRP, H1-6, HAUS5, HGF, HNF1B, HOGA1, HSF5, IFIH1, IGSF6, IHO1, IL16, IL22RA1, IL3RA, IMPDH2, IMPG2, INHBE, IQCN, IRAG2, IRF4, IRF9,
ITGA10, JRK, KCNA6, KCNF1, KCNIP2, KCNK2, KLK2, KLK8, KMO, LCNL1, LNP1, LOC114841035, LPO, LRATD2, LRG1, LRR1, LRRC55, LRRK2, LRRTM2, LTBP2, LY6H, LYPLAL1, MAGEB1, MAGEB17, MAGIX,
MC1R, MEIS1, MILR1, MPP4, MRLN, MRPL53, MSC, MSTO1, MTHFD2L, MTMR8, MUSK, MYORG, MYOZ1, NCCRP1, NCOA4, NFRKB, NKPD1, NPFFR1, NPIPA8, NPSR1, NR5A1, NTSR1, NUDT2, NUTM2D, NUTM2G,
OAS3, OLAH, OR10A2, OR2A1, OR6J1, OSGIN1, PABPC4, PCDHB8, PDE6A, PGLYRP1, PHEX, PHF24, PIGZ, PLCZ1, PMVK, PNLDC1, PRAP1, PRDX2, PRG2, PRKAR2A, PRSS21, PRSS55, PSCA, PSG9, PTPN5,
PTPRB, PVRIG, RASGRF1, RASSF10, RBM15B, RBM24, RCAN3, RELT, REX1BD, RFPL2, RFX6, RGS11, RNF112, RNF212B, RUNX3, S100A4, SCARA5, SDSL, SEPTIN3, SERPINB3, SERPIND1, SHBG, SLC22A9, SLC26A4, SLC26A8,
SLC26A9, SLC30A4, SLC36A2, SLC39A5, SLC46A3, SLC5A9, SMIM22, SOX30, SPAAR, SPATA31H1, SPON1, SRD5A2, SRPK3, STRC, SYT13, TAS2R3, TBC1D3L, TCAF1, TCIRG1, TECR, TEX19, TGM7, THBD, TMCO2, TMEM52B,
TNFRSF19, TNFSF10, TNFSF13B, TNNI2, TNR, TNS4, TRPC3, TSKU, TTC39C, UBQLNL, UPK1A, URGCP, VPS33B, WNT4, XKR3, YIPF2, ZDHHC7, ZFP37, ZNF225, ZNF595, ZNF678, ZNF93, ZPLD1

Silenced gene: OTUD7B
